Gene set: F0447-0125-6424
Species: Homo sapiens
Database: Harmonizome dataset CMAP Signatures of Differentially Expressed Genes for Small Molecules
Set type: small molecule perturbation
Association: gene-small molecule associations by differential expression of gene following small molecule perturbation
Measurement: gene expression by microarray

Increased expression (99):
- ABCC3 (ATP binding cassette subfamily C member 3)
- ABHD4 (abhydrolase domain containing 4, N-acyl phospholipase B)
- ADM (adrenomedullin)
- AGAP2 (ArfGAP with GTPase domain, ankyrin repeat and PH domain 2)
- AKAP7 (A-kinase anchoring protein 7)
- AKR1B10 (aldo-keto reductase family 1 member B10)
- AKR1C1 (aldo-keto reductase family 1 member C1)
- AKR1C2 (aldo-keto reductase family 1 member C2)
- AKR1C3 (aldo-keto reductase family 1 member C3)
- APOE (apolipoprotein E)
- ATF3 (activating transcription factor 3)
- BIN1 (bridging integrator 1)
- BMAL1 (basic helix-loop-helix ARNT like 1)
- C1orf54 (chromosome 1 open reading frame 54)
- CA4 (carbonic anhydrase 4)
- CBR3 (carbonyl reductase 3)
- CDKN2D (cyclin dependent kinase inhibitor 2D)
- CEACAM6 (CEA cell adhesion molecule 6)
- CLCA1 (chloride channel accessory 1)
- CNN2 (calponin 2)
- COL5A1 (collagen type V alpha 1 chain)
- CREM (cAMP responsive element modulator)
- CYP1A1 (cytochrome P450 family 1 subfamily A member 1)
- CYP4F11 (cytochrome P450 family 4 subfamily F member 11)
- DDIT3 (DNA damage inducible transcript 3)
- DEGS1 (delta 4-desaturase, sphingolipid 1)
- DNAJB4 (DnaJ heat shock protein family (Hsp40) member B4)
- DOCK10 (dedicator of cytokinesis 10)
- DRICH1 (aspartate rich 1)
- DYRK3 (dual specificity tyrosine phosphorylation regulated kinase 3)
- ERP44 (endoplasmic reticulum protein 44)
- ETV1 (ETS variant transcription factor 1)
- FANCA (FA complementation group A)
- FBLN1 (fibulin 1)
- FBXO2 (F-box protein 2)
- FOSL1 (FOS like 1, AP-1 transcription factor subunit)
- FOSL2 (FOS like 2, AP-1 transcription factor subunit)
- FOXN3 (forkhead box N3)
- GAD1 (glutamate decarboxylase 1)
- GCLM (glutamate-cysteine ligase modifier subunit)
- GMPR (guanosine monophosphate reductase)
- GPR137 (G protein-coupled receptor 137)
- HMOX1 (heme oxygenase 1)
- HNRNPA3P1 (heterogeneous nuclear ribonucleoprotein A3 pseudogene 1)
- HSPA6 (heat shock protein family A (Hsp70) member 6)
- ICOSLG (inducible T cell costimulator ligand)
- IFT38 (intraflagellar transport 38)
- IGFBP5 (insulin like growth factor binding protein 5)
- IL11 (interleukin 11)
- IL6R (interleukin 6 receptor)
- KANSL1L (KAT8 regulatory NSL complex subunit 1 like)
- KMT5A (lysine methyltransferase 5A)
- LDLR (low density lipoprotein receptor)
- LMF1 (lipase maturation factor 1)
- LTC4S (leukotriene C4 synthase)
- MARK2 (microtubule affinity regulating kinase 2)
- MIR22HG (MIR22 host gene)
- MYL4 (myosin light chain 4)
- NCAPH2 (non-SMC condensin II complex subunit H2)
- NOCT (nocturnin)
- NUPR1 (nuclear protein 1, transcriptional regulator)
- OGFR (opioid growth factor receptor)
- ORAI2 (ORAI calcium release-activated calcium modulator 2)
- ORC4 (origin recognition complex subunit 4)
- OSGIN1 (oxidative stress induced growth inhibitor 1)
- PDK4 (pyruvate dehydrogenase kinase 4)
- PHF20L1 (PHD finger protein 20 like 1)
- PLPPR1 (phospholipid phosphatase related 1)
- PRM1 (protamine 1)
- RASL11B (RAS like family 11 member B)
- RASSF8 (Ras association domain family member 8)
- RBM5 (RNA binding motif protein 5)
- RGCC (regulator of cell cycle)
- RHBG (Rh family B glycoprotein)
- RIMS2 (regulating synaptic membrane exocytosis 2)
- RUNDC3A (RUN domain containing 3A)
- SARM1 (sterile alpha and TIR motif containing 1)
- SLC23A2 (solute carrier family 23 member 2)
- SLC7A11 (solute carrier family 7 member 11)
- SPN (sialophorin)
- SPTLC2 (serine palmitoyltransferase long chain base subunit 2)
- SS18 (SS18 subunit of BAF chromatin remodeling complex)
- STIP1 (stress induced phosphoprotein 1)
- STX3 (syntaxin 3)
- STYK1 (STY kinase 1)
- TASL (TLR adaptor interacting with endolysosomal SLC15A4)
- TBC1D19 (TBC1 domain family member 19)
- TCAF1 (TRPM8 channel associated factor 1)
- TFG (trafficking from ER to golgi regulator)
- TNFSF9 (TNF superfamily member 9)
- TOR4A (torsin family 4 member A)
- TRIM2 (tripartite motif containing 2)
- TXNRD1 (thioredoxin reductase 1)
- UTRN (utrophin)
- VDAC3 (voltage dependent anion channel 3)
- VN1R1 (vomeronasal 1 receptor 1)
- YTHDC1 (YTH N6-methyladenosine RNA binding protein C1)
- ZFP37 (ZFP37 zinc finger protein)
- ZNF442 (zinc finger protein 442)

Decreased expression (99):
- ACBD4 (acyl-CoA binding domain containing 4)
- AMH (anti-Mullerian hormone)
- ANXA2P3 (annexin A2 pseudogene 3)
- ARHGEF16 (Rho guanine nucleotide exchange factor 16)
- BCL11B (BCL11 transcription factor B)
- BRINP3 (BMP/retinoic acid inducible neural specific 3)
- CALML5 (calmodulin like 5)
- CCNO (cyclin O)
- CES3 (carboxylesterase 3)
- CIDEC (cell death inducing DFFA like effector c)
- CLCF1 (cardiotrophin like cytokine factor 1)
- CLGN (calmegin)
- COL4A5 (collagen type IV alpha 5 chain)
- CSAD (cysteine sulfinic acid decarboxylase)
- CSF1R (colony stimulating factor 1 receptor)
- CYP26A1 (cytochrome P450 family 26 subfamily A member 1)
- DNAAF2 (dynein axonemal assembly factor 2)
- ELF3 (E74 like ETS transcription factor 3)
- EMID1 (EMI domain containing 1)
- EPB41L5 (erythrocyte membrane protein band 4.1 like 5)
- EPX (eosinophil peroxidase)
- ERN2 (endoplasmic reticulum to nucleus signaling 2)
- ETAA1 (ETAA1 activator of ATR kinase)
- F3 (coagulation factor III, tissue factor)
- FBXO5 (F-box protein 5)
- FLJ11710
- GDF5 (growth differentiation factor 5)
- GLCE (glucuronic acid epimerase)
- GMEB1 (glucocorticoid modulatory element binding protein 1)
- GNG11 (G protein subunit gamma 11)
- GRAMD2B (GRAM domain containing 2B)
- GSTT4 (glutathione S-transferase theta 4)
- H1-0 (H1.0 linker histone)
- H1-3 (H1.3 linker histone, cluster member)
- H2AC14 (H2A clustered histone 14)
- H4C3 (H4 clustered histone 3)
- HAUS6 (HAUS augmin like complex subunit 6)
- HDAC11 (histone deacetylase 11)
- HHAT (hedgehog acyltransferase)
- HIVEP3 (HIVEP zinc finger 3)
- HOXA7 (homeobox A7)
- HOXC13 (homeobox C13)
- HSPB6 (heat shock protein family B (small) member 6)
- IRF2 (interferon regulatory factor 2)
- ITPRID2 (ITPR interacting domain containing 2)
- KCNMB4 (potassium calcium-activated channel subfamily M regulatory beta subunit 4)
- KCTD17 (potassium channel tetramerization domain containing 17)
- KIF13A (kinesin family member 13A)
- LHX1 (LIM homeobox 1)
- LIMS2 (LIM zinc finger domain containing 2)
- LMNB1 (lamin B1)
- LOC257152
- LRRC61 (leucine rich repeat containing 61)
- MEIS1 (Meis homeobox 1)
- METRN (meteorin, glial cell differentiation regulator)
- MFSD11 (major facilitator superfamily domain containing 11)
- MXD3 (MAX dimerization protein 3)
- MYBL1 (MYB proto-oncogene like 1)
- N4BP3 (NEDD4 binding protein 3)
- NECTIN3 (nectin cell adhesion molecule 3)
- OLFML2A (olfactomedin like 2A)
- ONECUT2 (one cut homeobox 2)
- OR7E47P (olfactory receptor family 7 subfamily E member 47 pseudogene)
- OXCT2 (3-oxoacid CoA-transferase 2)
- PAQR6 (progestin and adipoQ receptor family member 6)
- PARP16 (poly(ADP-ribose) polymerase family member 16)
- PMEL (premelanosome protein)
- POM121 (POM121 transmembrane nucleoporin)
- PPP1R3C (protein phosphatase 1 regulatory subunit 3C)
- PRR15L (proline rich 15 like)
- PSCA (prostate stem cell antigen)
- RAD54L (RAD54 like)
- RGS16 (regulator of G protein signaling 16)
- RHOBTB2 (Rho related BTB domain containing 2)
- RNF170 (ring finger protein 170)
- SALL2 (spalt like transcription factor 2)
- SGCG (sarcoglycan gamma)
- SLC16A10 (solute carrier family 16 member 10)
- SLC19A2 (solute carrier family 19 member 2)
- SLC25A21 (solute carrier family 25 member 21)
- SLC67A1-AS (SLC67A1 antisense RNA)
- SLC6A14 (solute carrier family 6 member 14)
- SMU1 (SMU1 DNA replication regulator and spliceosomal factor)
- STON1 (stonin 1)
- TAB1 (TGF-beta activated kinase 1 (MAP3K7) binding protein 1)
- TAF15 (TATA-box binding protein associated factor 15)
- TESC (tescalcin)
- TMA16 (translation machinery associated 16 homolog)
- TRIM5 (tripartite motif containing 5)
- URB2 (URB2 ribosome biogenesis homolog)
- VASH1 (vasohibin 1)
- WRN (WRN RecQ like helicase)
- ZBTB10 (zinc finger and BTB domain containing 10)
- ZCWPW1 (zinc finger CW-type and PWWP domain containing 1)
- ZDHHC11 (zDHHC palmitoyltransferase 11)
- ZNF107 (zinc finger protein 107)
- ZNF205 (zinc finger protein 205)
- ZNF250 (zinc finger protein 250)
- ZSWIM1 (zinc finger SWIM-type containing 1)
